Gene set: CPC006 HCC15 6H-BRD-K15563106-177.6
Species: Homo sapiens
Database: Enrichr library LINCS L1000 Chem Pert
Set type: genes differentially expressed after treatment with a drug or compound
Resource: https://clue.io/

Up-regulated or higher (101):
AAK1, ABI2, ACD, APOE, ARHGEF3, BRD3OS, CCDC91, CD4, CDH3, CEP104, CEP76, COPS8, CXCR5, DECR2, DICER1, DNMT1, DPYSL4, ETF1, FBXO24, FERMT2, FOXC2, GAPDH, GGCX, GJB3, HMBS,
HSP90B1, HUNK, HUS1, IFNA14, IL12A, IL16, INO80B, JAG2, JPT2, KBTBD2, KCNK5, KDM3A, KDM4A, KIAA0509, KLF9, KRT4, LGALS8, LILRA5, LSM14A, MACO1, MAP2K2, MARS1, MEAK7, MEIS3P1, MT1G,
MTMR7, MYCBP2, NBR1, NCR3, NOTCH1, NPEPL1, NPM1, NPRL3, NPY, NR4A1, NRIP3, NRXN2, NRXN3, OSBPL7, PGAM1, PIGF, PKLR, PLSCR2, PPP1R14B, PRKX, PRPF18, PRR14, PTPRC, PUS7L, REEP4,
RELB, RFX1, RPA1, RPL18, RREB1, RTN3, SLC29A1, SLC3A2, SOS2, SPINK2, SYNRG, SYT11, TAPBPL, TCTN1, TM2D3, TM4SF1, WNT7A, WSB2, XK, ZKSCAN5, ZSCAN5A, ZSWIM1, ZWILCH, ZWINT, ZXDB,
ZXDC

Down-regulated or lower (44):
- KIF2C (kinesin family member 2C)
- PRKCQ (protein kinase C theta)
- DHRS2 (dehydrogenase/reductase 2)
- RAB27A (RAB27A, member RAS oncogene family)
- CIB2 (calcium and integrin binding family member 2)
- APOC4 (apolipoprotein C4)
- GNG11 (G protein subunit gamma 11)
- ATP6V0A2 (ATPase H+ transporting V0 subunit a2)
- PUM2 (pumilio RNA binding family member 2)
- AP3D1 (adaptor related protein complex 3 subunit delta 1)
- ZNF821 (zinc finger protein 821)
- PRKAR1B (protein kinase cAMP-dependent type I regulatory subunit beta)
- IDH2 (isocitrate dehydrogenase (NADP(+)) 2)
- CYP1A1 (cytochrome P450 family 1 subfamily A member 1)
- HEATR1 (HEAT repeat containing 1)
- ACYP2 (acylphosphatase 2)
- BRCA2 (BRCA2 DNA repair associated)
- HCG4B (HLA complex group 4B)
- ADM (adrenomedullin)
- GATA3 (GATA binding protein 3)
- ART3 (ADP-ribosyltransferase 3 (inactive))
- ATRX (ATRX chromatin remodeler)
- CLIP1 (CAP-Gly domain containing linker protein 1)
- ALDH6A1 (aldehyde dehydrogenase 6 family member A1)
- GPAA1 (glycosylphosphatidylinositol anchor attachment 1)
- CUL9 (cullin 9)
- BRF2 (BRF2 general transcription factor IIIB subunit)
- DNASE1L1 (deoxyribonuclease 1 like 1)
- ATF4 (activating transcription factor 4)
- CCNF (cyclin F)
- ATXN7L1 (ataxin 7 like 1)
- B3GALT1 (beta-1,3-galactosyltransferase 1)
- AKT1 (AKT serine/threonine kinase 1)
- TOP2A (DNA topoisomerase II alpha)
- GPATCH8 (G-patch domain containing 8)
- HSD17B12 (hydroxysteroid 17-beta dehydrogenase 12)
- ARPP19 (cAMP regulated phosphoprotein 19)
- DNAJC4 (DnaJ heat shock protein family (Hsp40) member C4)
- KIF14 (kinesin family member 14)
- BABAM2 (BRISC and BRCA1 A complex member 2)
- CENPM (centromere protein M)
- CLDN7 (claudin 7)
- ASGR2 (asialoglycoprotein receptor 2)
- SGF29 (SAGA complex associated factor 29)
